Effects Bloom Rnai A549 GSE119512 1
Homo sapiens, Enrichr library RNAseq Automatic GEO Signatures Human

Study: GSE119512
Set type: genes differentially expressed between conditions of a GEO RNA-seq study

Up-regulated or higher (250):
SULF2 CDC42BPG C1RL MR1 RHOD INPP5D CDC42EP3 UGT2B15 SYNC SLC22A3 PRSS23 RP11-407N17.3 GALNT5 TMEM117 SESN2 C3 COL5A2 CFAP263 ZNF469 PCDHA12 PYROXD2 CPEB2 TAGLN NEFL RINL
GRIP2 VGLL4 TLE4 CFH COL21A1 ZNF385A KRT19 PRICKLE4 NRBP2 FLRT3 SESN1 TNFRSF10D ZNF862 PNPLA4 TM7SF2 XDH SLC52A1 NFKBIZ RETSAT GDPD5 TM7SF3 ZBTB4 DGKA NADSYN1 FOXP4
ANKRA2 TP53I3 TUFT1 EPS8L2 DDB2 PRKAB1 P4HA2 JUND DIO2 SLAMF7 MBD5 THSD7A STAT4 TP53INP1 DRAXIN C1orf116 TSPAN1 UNC13B SPECC1 IGDCC4 AMIGO2 RHOB BTBD19 LBH APOL2
VTN B4GALT1 COL4A6 KDM4B SOX4 BX004987.1 PBXIP1 ASTN2 PRR15 SERPINE2 DNAH10OS STAT3 GSN APBA2 LSAMP INSYN2A HABP2 ITGA11 CMBL MAST4 GBP3 PRKAR1B PLXNA2 SERPINE1 IGFBP3
ABCA12 SEC31B OPTN LAMB3 THBD GDF15 GRHL3 KIF1C FAS ORAI3 DNAJB2 INKA2 UGT2B11 SACK1H PPP1R3C EPHA4 DPYSL4 CDH1 GREB1 GTF2IRD2B FBN1 CFI WHRN CES2 RP11-295K3.1
SFRP4 RTL5 NCKAP5 MAP4K4 PPP1R3B ACER2 CYFIP2 ZNF875 PTHLH PTPRK ATOSB NBEA ZNF467 RND1 GOLGA8A ANXA10 SUSD6 CEP170B ACTA2 ZDHHC9 BDNF SYTL2 BBC3 CYGB CEACAM6
SHANK2 DQX1 HSPB8 JUN KLHDC7A PHETA1 LYPD1 SDC4 EPB41L1 ATOSA ZMAT4 ERV3-1 CUX1 FBN2 LTBP1 CDKN1A EPDR1 NTN4 PRICKLE2 CYP1B1 ZFYVE1 SEMA4G NECTIN4 PARD3B TRANK1
ADAMTS16 FDXR ANKRD1 SYNPO INAVA POTEC LTBP2 SIAE BHLHE40 HRNR TTLL3 PERP TNFAIP1 XPC PCED1B CALCOCO1 SPATA18 FLG MDM2 PLXNB3 ALS2CL VAMP8 SNX18P12 EDA2R SLC2A3
PCDHA11 COL5A1 TRIML2 TCP11L1 CCDC80 BTG2 B3GALT5 C1R AOX1 HHAT SCN2A CRYAB TRAK1 APOBEC3C TNFSF9 MGLL TANC1 ANK1 C1S PLCD3 NINJ1 ANXA4 PHLDA3 TGFBR2 BDH2
SEMA3B TMC7 FHL2 EPPK1 TMEM63B TUBA1A PLCXD2 DSC3 MN1 ADAMTS7 GRIN2C RAB11FIP4 MRAS INPP1 COL17A1 PCDHGB5 ADGRF4 VCAN BMP1 PCDHA4 PLPP3 COL4A5 CD38 TPM4 DKK3

Down-regulated or lower (250):
ABCG2, AC012314.1, AC012314.2, AC012314.3, AC012314.4, AC012314.5, AC012314.6, AKAP12, ANLN, ANP32B, ANP32E, AP2M1, ARHGAP11A, ARHGAP11B, ARL6IP1, ASF1B, ASPM, ATAD2, AURKA, AURKB, BIRC5, BLM, BRCA1, BRCA2, BRIP1,
BUB1, BUB1B, CALM1, CCNA2, CCNB1, CCNB2, CCNF, CDC20, CDC25A, CDC25C, CDC45, CDC6, CDCA2, CDCA3, CDCA4, CDCA5, CDCA8, CDK1, CDK2, CDKN3, CENPA, CENPE, CENPF, CENPH, CENPI,
CENPM, CENPN, CENPO, CENPU, CEP55, CHAF1A, CIP2A, CIT, CKAP2L, CKS1B, CKS2, CLSPN, DBF4, DBF4B, DDIAS, DEPDC1, DEPDC1B, DHFR, DIAPH3, DLGAP5, DNA2, DNMT1, DSCC1, DSN1, DTL,
DYNLT1, E2F1, E2F2, ECT2, EME1, EMP2, ERCC6L, ESCO2, ESPL1, EXO1, EZH2, FAM111B, FANCA, FANCD2, FANCG, FANCI, FBL, FBXO5, FEN1, FIGNL1, FIRRM, FOXM1, GAS2L3, GDAP1, GEMIN5,
GFPT2, GINS1, GINS2, GJC1, GLCE, GPAT3, GPRC5B, GTSE1, H1-0, H2AZ1, HADHA, HASPIN, HAUS6, HELLS, HJURP, HMGB2, HMMR, INCENP, IQGAP3, ISOC1, KIF11, KIF14, KIF15, KIF18B, KIF20A,
KIF22, KIF23, KIF2C, KIF4A, KIFC1, KNL1, KNSTRN, KNTC1, KPNA2, LBR, LMNB1, LRR1, MAD2L1, MASTL, MCM10, MCM2, MCM3, MCM4, MCM5, MCM6, MCM7, MCM8, MCMBP, MELK, MIS18BP1,
MKI67, MND1, MSH6, MTFR2, MTHFD2, MYBL2, NCAPD2, NCAPD3, NCAPG, NCAPG2, NCAPH, NDC1, NDC80, NEIL3, NEK2, NEMP1, NPTX1, NSD2, NSUN2, NUCKS1, NUSAP1, ORC1, ORC6, PAICS, PBK,
PCLAF, PCOLCE2, PGK1, PHGDH, PIF1, PIMREG, PLK1, PLK4, POLA1, POLA2, POLE2, POLQ, PPAT, PRC1, PRIM1, PRR11, PSMC3IP, PTTG1, RACGAP1, RAD18, RAD51AP1, RAI14, RFC4, RFC5, RFLNB,
RMI2, RP11-673C5.1, RPL23A, RPS9, RRM1, RRM2, RUMY3, SACK1D, SAPCD2, SF3A3, SGO1, SGO2, SHCBP1, SKA1, SLC25A32, SLFN11, SMC2, SMC4, SPAG5, SRPRA, STC2, STEAP1, STIL, STMN1, TACC3,
TAF4B, TCF19, TICRR, TIMELESS, TK1, TMPO, TOP2A, TOPBP1, TPX2, TRIP13, TROAP, TTK, UBE2C, UBE2S, UBE2T, UHRF1, WDHD1, WDR62, WDR76, WEE1, XPOT, XRCC5, ZNF367, ZWILCH, ZWINT
